Organism: Homo sapiens
Source: Enrichr library LINCS L1000 Chem Pert
Set type: genes differentially expressed after treatment with a drug or compound
Resource: https://clue.io/

Up-regulated or higher (114):
- H2BC12L (H2B clustered histone 12 like)
- JUND (JunD proto-oncogene, AP-1 transcription factor subunit)
- KCNN4 (potassium calcium-activated channel subfamily N member 4)
- AHNAK2 (AHNAK nucleoprotein 2)
- IFRD1 (interferon related developmental regulator 1)
- FHL2 (four and a half LIM domains 2)
- BTG3 (BTG anti-proliferation factor 3)
- ACTA2 (actin alpha 2, smooth muscle)
- GADD45B (growth arrest and DNA damage inducible beta)
- ISG20 (interferon stimulated exonuclease gene 20)
- HLA-DQA1 (major histocompatibility complex, class II, DQ alpha 1)
- ARHGEF2 (Rho/Rac guanine nucleotide exchange factor 2)
- DEPTOR (DEP domain containing MTOR interacting protein)
- PPP1R15A (protein phosphatase 1 regulatory subunit 15A)
- H1-2 (H1.2 linker histone, cluster member)
- FOSL2 (FOS like 2, AP-1 transcription factor subunit)
- KDM5B (lysine demethylase 5B)
- FDXR (ferredoxin reductase)
- SLC25A36 (solute carrier family 25 member 36)
- ZNF451 (zinc finger protein 451)
- SRSF11 (serine and arginine rich splicing factor 11)
- PTP4A3 (protein tyrosine phosphatase 4A3)
- H2BC12 (H2B clustered histone 12)
- IDS (iduronate 2-sulfatase)
- ISG15 (ISG15 ubiquitin like modifier)
- TM7SF2 (transmembrane 7 superfamily member 2)
- IRS2 (insulin receptor substrate 2)
- RIOK3 (RIO kinase 3)
- PTP4A1 (protein tyrosine phosphatase 4A1)
- ATF3 (activating transcription factor 3)
- RELB (RELB proto-oncogene, NF-kB subunit)
- CD55 (CD55 molecule (Cromer blood group))
- NPDC1 (neural proliferation, differentiation and control 1)
- DDAH1 (dimethylarginine dimethylaminohydrolase 1)
- GAB2 (GRB2 associated binding protein 2)
- STK26 (serine/threonine kinase 26)
- RRAD (RRAD, Ras related glycolysis inhibitor and calcium channel regulator)
- NR4A3 (nuclear receptor subfamily 4 group A member 3)
- IGF1R (insulin like growth factor 1 receptor)
- RRAGD (Ras related GTP binding D)
- DNAJB2 (DnaJ heat shock protein family (Hsp40) member B2)
- STAT1 (signal transducer and activator of transcription 1)
- MX1 (MX dynamin like GTPase 1)
- TNFRSF10B (TNF receptor superfamily member 10b)
- TPD52 (tumor protein D52)
- NR4A1 (nuclear receptor subfamily 4 group A member 1)
- YBX3 (Y-box binding protein 3)
- DRAM1 (DNA damage regulated autophagy modulator 1)
- TP53 (tumor protein p53)
- FOSB (FosB proto-oncogene, AP-1 transcription factor subunit)
- RPS4Y1 (ribosomal protein S4 Y-linked 1)
- SIK1 (salt inducible kinase 1)
- MFAP5 (microfibril associated protein 5)
- PLA1A (phospholipase A1 member A)
- YTHDF1 (YTH N6-methyladenosine RNA binding protein F1)
- FAS (Fas cell surface death receptor)
- RPS27L (ribosomal protein S27 like)
- GADD45A (growth arrest and DNA damage inducible alpha)
- IER5 (immediate early response 5)
- KLF4 (KLF transcription factor 4)
- TUFT1 (tuftelin 1)
- WDTC1 (WD and tetratricopeptide repeats 1)
- ICAM1 (intercellular adhesion molecule 1)
- BEX4 (brain expressed X-linked 4)
- IER3 (immediate early response 3)
- BTG2 (BTG anti-proliferation factor 2)
- SECISBP2L (SECIS binding protein 2 like)
- CELF2 (CUGBP Elav-like family member 2)
- EGR1 (early growth response 1)
- CCN1 (cellular communication network factor 1)
- CCDC92 (coiled-coil domain containing 92)
- KLF2 (KLF transcription factor 2)
- LIF (LIF interleukin 6 family cytokine)
- GSE1 (Gse1 coiled-coil protein)
- DUSP10 (dual specificity phosphatase 10)
- ACBD3 (acyl-CoA binding domain containing 3)
- NR4A2 (nuclear receptor subfamily 4 group A member 2)
- NFKBIA (NFKB inhibitor alpha)
- BTG1 (BTG anti-proliferation factor 1)
- GAS6 (growth arrest specific 6)
- CYFIP2 (cytoplasmic FMR1 interacting protein 2)
- EGR3 (early growth response 3)
- PHLDA2 (pleckstrin homology like domain family A member 2)
- MAFF (MAF bZIP transcription factor F)
- MYO6 (myosin VI)
- DUSP5 (dual specificity phosphatase 5)
- SNHG32 (small nucleolar RNA host gene 32)
- ABCC1 (ATP binding cassette subfamily C member 1 (ABCC1 blood group))
- GDF15 (growth differentiation factor 15)
- ASS1 (argininosuccinate synthase 1)
- INHBA (inhibin subunit beta A)
- NUPR1 (nuclear protein 1, transcriptional regulator)
- LGR5 (leucine rich repeat containing G protein-coupled receptor 5)
- RRP12 (ribosomal RNA processing 12 homolog)
- CCN2 (cellular communication network factor 2)
- SLC19A2 (solute carrier family 19 member 2)
- GREM1 (gremlin 1, DAN family BMP antagonist)
- STK38L (serine/threonine kinase 38 like)
- RUBCNL (rubicon like autophagy enhancer)
- NEAT1 (nuclear paraspeckle assembly transcript 1)
- PBX3 (PBX homeobox 3)
- TCEAL4 (transcription elongation factor A like 4)
- CDKN1A (cyclin dependent kinase inhibitor 1A)
- GPRC5A (G protein-coupled receptor class C group 5 member A)
- MVP (major vault protein)
- ZMAT3 (zinc finger matrin-type 3)
- STC2 (stanniocalcin 2)
- GPER1 (G protein-coupled estrogen receptor 1)
- TRIM22 (tripartite motif containing 22)
- SQSTM1 (sequestosome 1)
- PLCB4 (phospholipase C beta 4)
- ORAI3 (ORAI calcium release-activated calcium modulator 3)
- DDB2 (damage specific DNA binding protein 2)
- JUNB (JunB proto-oncogene, AP-1 transcription factor subunit)

Down-regulated or lower (98):
TGFBI, DNM1, UBE2L3, ARPC1B, FSTL1, CA2, RBP4, GCLC, LEPR, PCOLCE, PDGFRA, CDC42, TACC1, NQO2, MEX3D, SRGN, NR2F2, RAD23B, KCTD12, HEY1, ID3, AP2B1, APP, CD36, POLE2,
PCK1, NRP1, S100A8, MLLT11, CXCL6, COL3A1, ECI2, ARL6IP5, KIF20A, PPBP, CLIC4, CYTL1, FKBP11, PDIA3, SEPHS1, SKP2, FCER1A, EPHA3, IL1R2, TLE1, CLC, CA12, GLIPR1, CCNE2, TUBB2A,
DLGAP5, MBNL1, S100A9, AKR1C1, GPC3, MYCBP, PIK3R1, PPP2R5E, PLK1, MFAP2, CCT5, ID1, AUTS2, SIRT3, PRKAR2B, PSPH, ZNF22, LMNB1, LBR, SLC16A3, CDC25A, AKR1C2, PTPRZ1, VCAN, LPL,
SCD, TM9SF3, S100A4, FHL1, TF, HACD3, COL1A2, AKR1C3, TMPO, OIP5, NES, FABP4, FABP5, CCNA2, EDNRB, CXCL5, RCC1, RBP1, MAP4K4, ALDOC, GRWD1, BCHE, FGF13

Set: LJP008 A375 24H-AZ20-10
